Organism: Homo sapiens
Source: Enrichr library LINCS L1000 Chem Pert
Set type: genes differentially expressed after treatment with a drug or compound
Resource: https://clue.io/

Up-regulated or higher (82):
DCN, BTG1, PNRC1, GBP2, TNFAIP3, NUPR1, CYP1B1, TAF1D, SKAP2, KLHL21, DNAJB2, MYLIP, IFI6, HBP1, KRCC1, NFKBIA, DPYD, CALCOCO2, CCNG2, TXNIP, RSRP1, IFI27, IRS2, CGA, LETMD1,
CDKN1B, ATF4, NRIP1, RALBP1, YPEL5, ID3, COL3A1, CEP57, ATF3, FOLR1, CBR3, IFI44, NEAT1, SNHG32, ANXA1, CTSE, GPNMB, DEPP1, CHRDL1, SOX4, CTH, TFPI, RARRES1, NPR3, TSC22D3,
TMEM135, MFAP5, GATA3, LGALS3, MINDY1, NDP, PTGIS, RB1CC1, EPHA3, SRSF7, TFCP2L1, ABHD4, ABCA8, SEMA3C, NR1D2, ANGPT1, DDIT3, MGP, ACACB, OSR2, CLEC2B, LUM, NFIL3, ADAMTS5, ANXA2,
TTC28, PLPP3, GABARAPL1, ROBO1, STX1A, CEBPD, PEG3

Down-regulated or lower (69):
GREM1 SPP1 WNT5A PLS1 NOP16 MAPT MAP2K3 PHLDA1 NETO2 GSPT2 S100A8 FASTKD5 SPRR3 DUSP7 MSMO1 ACTN1 ATP2A2 SERPINB3 EPHX1 BHLHE41 FABP6 THBD THAP11 CEACAM5 SDC2
OLFM4 CCND1 FIS1 MAT2A PPIF TF ASPH NDUFAB1 LYZ IL7R EREG PI3 KLHL9 FMO3 AREG INPP5A SLC1A4 ALB RNF128 SPRR2B RRS1 TGFA GAL C3 CCNE2
SLC30A1 SLC25A32 ADO PDZK1IP1 GRIA2 SLC39A14 BEX4 LEF1 ELP1 LRIG1 CYP2A6 PLK2 S100A9 IL1B LAPTM4B CDC25A FGFR3 SACS G0S2

Gene list: LJP006 HME1 3H-GSK-2126458-0.12
